# GPR26 knockdown 96h PC3

Organism: Homo sapiens
Source: Enrichr library L1000 Kinase and GPCR Perturbations
Set type: genes differentially expressed after knockdown, knockout, mutation or overexpression of the named gene
Resource: https://clue.io/

Up-regulated or higher (300):
TP53I11, GRIK1, IFNA4, RUNX1T1, ZNF226, CCNT2, ZNF394, MLLT10, LOC100131825, TBC1D29P, SNRNP70, OPN1SW, CEACAM5, AP3B1, RGS7, CLBA1, CLSTN3, SIVA1, IQCK, USO1, PNPLA3, ATP2A1, AANAT, PRKRA, GDF11,
PSG4, PTPRB, CTTN, KCNA1, RPE65, FLNB, FAM114A2, KIAA0753, GABARAPL3, SUV39H2, ZFP64, EDA, RPS15, CACNB2, IGH, ULK1, CLDN3, LOC100130354, TPRA1, YIPF4, TTC23, HUWE1, PF4V1, PLA2R1, DDX5,
CBLB, RAB21, TTLL5, BRAF, NPC1, AP4E1, RPL35A, MZT2B, TSG101, PSMB2, UBA6, LDAF1, DRD1, TP53TG1, MYL1, PRMT2IP, PCDHB17P, CKS2, KLHL27, STXBP5L, BMP3, SIGLEC8, CNOT4, PLSCR2, ZFYVE9,
SLC7A4, ATP2B3, SCIN, CDIPT, ARFIP2, CRP, DHRS7, PEX5L, OR7A10, RAB23, BFAR, FASLG, MINDY2, PLEKHG3, ANXA7, SPATA6L, SNAPC3, MYOM2, CACNA2D1, CFLAR, KIR2DS2, MSI1, ZNF451, OR7A17, PATJ,
TRMT1L, FBXO40, RNF40, ZFP36, MARCHF3, CATSPERB, OR2W1, H2BC21, CBR4, SLC24A1, LOC646934, C13ORF41, GRIN2B, MAP2K5, GRN, CDC25B, TUSC3, DCAF11, DYNLRB1, MARCHF8, DIAPH3, NCOA3, ZMYM2, NIPBL, SMG1,
F2RL3, HLA-G, PPP2R5E, AFTPH, TP53BP1, ANKS1B, TBX3, MYL9, HAB1, LATS1, MYH14, ZNF286A, KIAA0509, MRPS11, GOLGA2, HPS1, ZNF355P, CCL4, OSBP, TULP4, NUP133, ST6GALNAC5, ATP6V0B, ZNF362, PDPR,
NMBR, ANKRD10, ARHGEF12, MCPH1, FAM193A, KRT36, LOC220077, HSPA4, WRNIP1, SLC4A7, DPM1, C5AR2, SND1-IT1, OSBPL10, ZNF292, YWHAQ, ANKRD53, RNF111, SNX7, VPS13C, PPFIA4, SYF2, FRAS1, NAT8B, TGFB3,
SURF1, SIT1, TASOR2, ZNF587, PCID2, ZBTB20, NLK, GGTLC1, MPST, NDE1, PRSS12, OGA, SAMD14, WDR83OS, ZNF205-AS1, AP4S1, BRCC3, MC2R, ARL4D, AUH, FLJ42627, LOC57399, SOX4, TSHZ2, CYLC1,
SNX13, GALE, RNF186, C5, BCL2L10, TP63, ZNF44, RPL23AP32, DBF4B, CD151, EN1, MYL12B, MOGAT2, CDKN1A, YY1, RPS2P45, GUCY2F, GMEB2, WSCD2, DAXX, SLC6A11, SLC19A4P, NDUFAF5, BLCAP, CMAHP,
GOLGB1, PEX11A, TNNI2, CALCRL, KLHL28, KIR2DL4, SLAMF8, GRIA3, FXR1, KLF5, INTS8, MYO1E, ELK1, FAIM, ACBD3, STAU1, YY2, CNKSR2, KHDC4, CCDC30, ANG, HSPA9, NDST1, RPL18, PDC,
ABCC5, SAFB2, GOSR1, HSPB3, DBT, KLF3-AS1, VAC14, GADD45A, GNAS, GOT1, COPA, LAP3, ITGB4, DDIT4, TICAM1, TRIM36, ART4, GPR15, TNKS, DNAJC4, KANK3, PPEF1, QPCTL, WARS2, FZD1,
MRS2, NTSR2, P2RY1, LIMS1, IFNA5, SCN11A, PDE6H, CDH9, ADAMTS7, EGLN1, TRAPPC6A, PARD6A, MOCS1, NCDN, PPIEL, MUC7, USP22, TRIP11, NKX2-1, NRG1, IKBKB, ZNF471, CHD2, LOC647070, FLT1

Down-regulated or lower (300):
ABCD1, ACOT11, ADAM3A, ADGRA2, ADPRH, AFG2B, AMPD3, ANK2, ANKRD26, APBB1, ARHGAP26, ARID4B, ARL6IP4, ARPC1A, ATF6, ATG13, ATP8A2, AURKC, BAG2, BANP, BIN3, BMP8A, BPNT1, C2CD2L, CA5BP1,
CAB39, CABP2, CALU, CATSPERZ, CCL25, CD207, CD247, CDC45, CDK5R1, CDKN2A, CEACAM4, CELA2B, CEMIP2, CENPA, CENPI, CENPN, CHAC1, CHIA, CHMP3, CHRNB3, CLPS, CLTB, CMA1, CNOT7, COG2,
COPS3, COPS4, CPEB3, CRACDL, CRHR2, CRYGC, CTAGE11P, CTRC, CTRL, CYP2W1, CYRIB, DAP3, DCLRE1B, DCT, DCUN1D4, DDB2, DERA, DGUOK, DIAPH1, DMTN, DPP8, DSCC1, DZIP1, EAPP, EBNA1BP2,
EEF1E1, EGF, EI24, ELAC2, EXOSC10, EXOSC5, FAAP100, FBXO41, FCGRT, GEMIN6, GEMIN7, GINS3, GNPDA1, GUCA1B, GUSB, H4C6, HAP1, HBZ, HDAC2, HDAC4, HEYL, HHLA1, HLA-DOA, HMGN2, HNRNPD,
HOXC8, HOXD12, HPSE2, HUNK, HYOU1, ICAM4, ICMT, IFT88, IL21, IL3, JMJD6, KATNA1, KCNAB2, KCNC2, KCNE2, KCNQ3, KCTD15, KIF14, KIF20A, KIF2C, KIF4A, KIR2DL3, LAD1, LALBA, LAMA3,
LAMP5, LARP4, LBR, LBX1, LDHB, LILRA1, LLPH, LOC100131298, LOC100294145, LOC100505870, LOC282997, LOC51145, LRRC42, LY6G6D, LYRM1, MAK16, MAP2, MAP3K14, MAPKAPK5, MCL1, MCM3, MDN1, MELK, MIIP, MMP27,
MOSPD2, MPIG6B, MPL, MPZL1, MRPS2, MTHFR, MYO15A, NBEAL2, NGFR, NKX6-1, NOC4L, NOL6, NTSR1, NUDT2, NUP85, NXF2, OR12D2, OR1F2P, OTUD4, P2RX3, PADI4, PCDHGA9, PCNA, PDIA6, PDX1,
PDZRN4, PES1, PGCKA1, PHAF1, PIK3CG, PIN1, PITPNB, PITPNM1, PLA2G2E, PLAA, PLAAT1, PLK4, PNLIPRP2, POLR2D, POLR2K, POLR3F, POP1, PPARD, PPP2R3C, PPP6R3, PRDM11, PRDM8, PRKCA, PRPF31, PRRX2,
PRSS22, PTPN1, PTPRN, PTTG3P, PVR, R3HCC1L, RAB31, RACGAP1, RAD51, RAD54B, RAD54L, RANBP1, RARS1, RBM12B-AS1, RBM25, RBMS1, RCOR1, RECK, REN, RHCG, RIC3, RNASEH2B, RNH1, RPL13P5, RPL17,
RPL19, RPL32, RPL4, RPLP0, RPS12, RPS13, RPS19, RPS3A, RPS6, RPSA, RRP15, RUNX2, SAA3P, SACS, SAMHD1, SCTR, SDHD, SEMA4G, SF3A3, SH2D2A, SH3BP1, SLC11A1, SLC13A3, SLC19A1, SLC41A3,
SLC5A6, SLC6A15, SLC6A6, SMIM2, SNX19, SOX14, SOX30, SPACA1, SPAG7, SPC25, SPECC1L, SPOUT1, SRP72, SRPRA, SRR, SSBP2, SSX7, ST8SIA2, SUPV3L1, SYDE1, SYNCRIP, TBX10, TCF3, TFDP3, TFIP11,
THAP3, THOC5, TIMELESS, TMEM109, TMEM143, TNFRSF21, TNK2, TPSAB1, TREH, TREX2, TRIM45, TRMT13, TRMT2A, TRPV2, TRPV5, TXNDC9, U2SURP, USE1, USP46, UTP3, WRN, YBX3, ZBTB24, ZNF467, ZNF639
